ozagrel
Homo sapiens, DSigDB

Evidence: expression signature from Connectivity Map microarrays

Down in HL60 cells (6):
- OPHN1 (oligophrenin 1)
- RPL27A (ribosomal protein L27a)
- RPL38 (ribosomal protein L38)
- RPS11 (ribosomal protein S11)
- SNORA29 (small nucleolar RNA, H/ACA box 29)
- TCP1 (t-complex 1)

Down in PC3 cells (1):
LINC00273
